CPC013 MCF7 24H-BRD-K71670746-10.0
Homo sapiens, Enrichr library LINCS L1000 Chem Pert

Set type: genes differentially expressed after treatment with a drug or compound
Resource: https://clue.io/

Up-regulated or higher (81):
- PTK2B (protein tyrosine kinase 2 beta)
- CORO1A (coronin 1A)
- ACTL7A (actin like 7A)
- CAPRIN1 (cell cycle associated protein 1)
- FRS2 (fibroblast growth factor receptor substrate 2)
- ARHGAP33 (Rho GTPase activating protein 33)
- MRPL15 (mitochondrial ribosomal protein L15)
- COPS7B (COP9 signalosome subunit 7B)
- LMO4 (LIM domain only 4)
- ADCY9 (adenylate cyclase 9)
- RPL18 (ribosomal protein L18)
- CDK17 (cyclin dependent kinase 17)
- GYS1 (glycogen synthase 1)
- MUSK (muscle associated receptor tyrosine kinase)
- CADM4 (cell adhesion molecule 4)
- AHCYL2 (adenosylhomocysteinase like 2)
- ATP6V0A2 (ATPase H+ transporting V0 subunit a2)
- CRH (corticotropin releasing hormone)
- FIS1 (fission, mitochondrial 1)
- AGFG2 (ArfGAP with FG repeats 2)
- CLEC4A (C-type lectin domain family 4 member A)
- APBA1 (amyloid beta precursor protein binding family A member 1)
- TBC1D1 (TBC1 domain family member 1)
- HAB1
- ALAS1 (5'-aminolevulinate synthase 1)
- PLS1 (plastin 1)
- DST (dystonin)
- COPS8 (COP9 signalosome subunit 8)
- TGFB2 (transforming growth factor beta 2)
- DTL (denticleless E3 ubiquitin protein ligase adapter)
- PTPRC (protein tyrosine phosphatase receptor type C)
- ATP6V0E1 (ATPase H+ transporting V0 subunit e1)
- NPTN (neuroplastin)
- DUSP22 (dual specificity phosphatase 22)
- CTTN (cortactin)
- GHR (growth hormone receptor)
- HBB (hemoglobin subunit beta)
- ADH5 (alcohol dehydrogenase 5 (class III), chi polypeptide)
- BBIP1 (BBSome interacting protein 1)
- ACAA2 (acetyl-CoA acyltransferase 2)
- CCDC144A (coiled-coil domain containing 144A)
- ZNF443 (zinc finger protein 443)
- CRISP1 (cysteine rich secretory protein 1)
- CAPN10 (calpain 10)
- ADAR (adenosine deaminase RNA specific)
- CLEC7A (C-type lectin domain containing 7A)
- LMX1B (LIM homeobox transcription factor 1 beta)
- ELP4 (elongator acetyltransferase complex subunit 4)
- TM4SF1 (transmembrane 4 L six family member 1)
- RENBP (renin binding protein)
- TCP11L1 (t-complex 11 like 1)
- CST6 (cystatin E/M)
- CPD (carboxypeptidase D)
- CLU (clusterin)
- L1CAM (L1 cell adhesion molecule)
- PROS1 (protein S)
- FOXO4 (forkhead box O4)
- COPZ2 (coat protein complex I subunit zeta 2)
- CRAT (carnitine O-acetyltransferase)
- CSTA (cystatin A)
- CAMK2B (calcium/calmodulin dependent protein kinase II beta)
- CTBP2 (C-terminal binding protein 2)
- CCNA2 (cyclin A2)
- EIF5A (eukaryotic translation initiation factor 5A)
- HTR5A (5-hydroxytryptamine receptor 5A)
- CFH (complement factor H)
- NQO2 (N-ribosyldihydronicotinamide:quinone dehydrogenase 2)
- SMC1A (structural maintenance of chromosomes 1A)
- MIA2 (MIA SH3 domain ER export factor 2)
- INPP5D (inositol polyphosphate-5-phosphatase D)
- FBXL12 (F-box and leucine rich repeat protein 12)
- EYA2 (EYA transcriptional coactivator and phosphatase 2)
- ADCYAP1 (adenylate cyclase activating polypeptide 1)
- CEP68 (centrosomal protein 68)
- BNIP2 (BCL2 interacting protein 2)
- PLXDC1 (plexin domain containing 1)
- SYNGR3 (synaptogyrin 3)
- DPM2 (dolichyl-phosphate mannosyltransferase subunit 2, regulatory)
- ENSA (endosulfine alpha)
- KAZN (kazrin, periplakin interacting protein)
- ZNF512B (zinc finger protein 512B)

Down-regulated or lower (73):
ATAD3A, HCG4, IFNA2, HMBS, KHDC4, TUBB6, GABRA4, GLOD4, ASGR1, AMD1, CCDC85B, CACNG2, HAND2, BABAM2, CENPM, ATP2A3, HLA-DMA, DUSP3, ATP8B4, ACTB, C8A, CDK19, ELP1, EED, MYL9,
CAPN3, ARRB2, CES3, FN1, IL1A, GPRC5B, CDHR5, BLK, ADRB2, ARL1, APC2, CD4, UBE2L6, WNT6, LBR, ADGRE3, FBXL18, TM9SF3, DHX9, RPS6, CAPRIN2, SLC25A46, EFCAB14, BECN1, FTCD,
TRIB1, CNOT4, FZD1, RAI14, RAB11B, TXNL4B, ARL6IP1, ACTN4, RALA, DECR1, DUSP4, LINC01565, NT5DC2, CDKN1A, ATP7A, UBE3C, CYP1A1, CISD1, COMMD4, AASDHPPT, DLAT, JMJD6, FOLH1
